Organism: Homo sapiens
Source: Harmonizome dataset Tahoe Therapeutics Tahoe 100M Perturbation Atlas
Set type: drug perturbation
Association: gene-drug perturbation associations by differential expression of gene following drug perturbation
Measurement: gene expression by RNA-seq

Increased expression (100):
SNAP25, TENM1, NR3C1, MCL1, HNRNPA2B1, EXT1, INHBA, FNDC3A, HSP90AA1, ASPH, PACS1, PITPNC1, PTMA, NR4A1, PDE4D, PLCB1, PDE10A, NBEA, ERRFI1, RNF213, MYH9, PSD3, TRIO, PSME4, TXNRD1,
ARHGAP26, ACTG1, EIF4G3, HSPA5, PDK4, PARM1, ZSWIM6, NAV2, CHGA, NCKAP5, ANKH, HSPH1, SLC38A2, STAT3, TANC2, SCFD2, SLC7A2, SMC1A, IRS2, NSUN6, SIK2, PRKDC, HIVEP2, ZFHX3, PITPNM2,
EHBP1, RPH3AL, FOS, SMYD3, SETX, CACNA1D, TPM4, EGFR, FNDC3B, NAMPT, PTCHD4, LPP, PALLD, FGF14, RABGEF1, PELI2, SLC9D1, EPHA4, PUM3, MX2, GDAP1, VCL, PARP14, INTS6, TNFRSF19,
PCBP3, PCSK1, AOPEP, NAA15, CREB5, TTC28, NR4A3, SIK3, UGGT2, GNL3L, TUSC3, ZMAT4, RAB7A, TOX, MYO9A, IMMP2L, PPFIA1, SOD2, MKLN1, FBXL17, LIMCH1, TOP1, USP34, RERE, LCOR

Decreased expression (100):
NDRG1, VGF, RIT2, PEG10, TENT5A, IGFBP5, KCND2, REV3L, ENO1, IGFBP2, PCCA, DPYSL3, MAP1B, NALF1, FKBP9, CENPF, AVL9, NCOR1, GPC6, PKM, DTNA, RTN4, RPL26, NIPSNAP2, GBE1,
GSE1, CHGB, HSP90AB1, RB1CC1, GRB10, NDUFAF6, VEGFA, PFN1, CHD7, NFIA, GAPDH, ADARB2, PDIA3, ESRRG, ADNP, SYT1, KLHL24, ROBO1, BSG, NEMF, GPCPD1, ZNF292, PRPF8, POLR2A, EGLN3,
NELL1, FAAH2, SINHCAF, TMSB4X, NRG1, FOXO1, HIF1A, EEF2, NCAM1, SLF1, TNRC6B, S100A9, RPS21, VPS13A, SCG2, ATP5F1B, LOC112694756, PDE8A, SLC36A4, VWDE, SLC30A7, PLOD2, LIFR, PGAP1, BRWD3,
RNPS1, KANTR, TSHZ1, ECT2, MBNL2, EYA2, ZC3H12C, CACNA1A, SLCO3A1, SREBF2, NUP54, ZNF148, PEX5L, FOXC1, ZNF395, DDX17, NBAS, FNIP1, UBE2E3, KAT7, CAMK1D, HLA-A, NDFIP1, ANLN, CDH10

Set: Norepinephrine (hydrochloride)_SHP-77
Norepinephrine (hydrochloride) perturbation in SHP-77 cell line (Tahoe Therapeutics)
